Organism: Homo sapiens
Source: Enrichr library LINCS L1000 Chem Pert Consensus Sigs
Set type: genes differentially expressed after treatment with a drug or compound
Resource: https://maayanlab.cloud/sigcom-lincs/#/Download

Up-regulated or higher (249):
MSRB1, DLD, C2, RTN3, PUF60, CYBB, GPC3, CCL21, PTGER3, C3, SAMHD1, KLK7, KRT14, MAFB, SNRNP25, WFDC2, SCPEP1, FXYD1, LYPD3, SLC43A3, IGLL1, CFB, TYMS, LY86, KRT6A,
ZFPM2, ZEB2, IDE, CCNI, S100A9, AK2, TMEM45A, LAMC2, LAMB3, SMARCD3, RNASE3, KRT23, RANBP1, ADAMTS5, CD79A, CDC42SE1, APOC2, TPSB2, HP, SLCO2B1, ELK3, PRKCA, MS4A6A, GAS1, LPAR1,
CEP57, C1QB, SOD3, IDO1, SERPINB5, IRF4, TYMP, TNC, PLA2G2D, SLPI, COL6A3, LTF, COL11A1, TCF4, PLAT, TCN1, TBC1D16, TRIM29, TNFSF13, CP, DKK1, LRP1, GNAS, ADAMTS1, PTN,
ZC3H13, KRT15, PRELP, SC5D, CD14, CALR, KLK5, COL9A3, INHBA, DCBLD2, PIP, CTSB, OLFML3, TNFSF10, CFH, GNAI1, RAB11FIP2, TGFBI, SNAI2, G3BP1, GPX3, S100A7, LCN2, SERPINI1, SERPINF1,
LAPTM5, PSMB3, LRIG1, AKR1B1, SPATS2L, PMP22, PIN1, AHNAK2, SFN, CDA, SOX9, FBXO2, SERPINA3, SEC14L2, TPSAB1, AIM2, IRS2, MYLK, APOD, SERPING1, CYC1, HOXB2, VCAN, PDCD10, E2F2,
COL6A1, DEFB1, MALL, ZCCHC24, PCOLCE, TENM3, FKBP5, PLIN1, VAV3, PKM, SERPINE1, FGF1, PARK7, TAGLN, LOX, G0S2, AZGP1, DHCR24, DDR2, MEIS1, PKP1, GJA1, PRDX2, SELENOP, TUBB3,
TGM2, NPY, YWHAE, HSPA8, HNRNPL, TRIP6, ASPH, PIK3R1, MOXD1, FBLN1, IFRD2, ACSS3, CHL1, COL9A2, SYBU, PRKAR2B, MICU2, FOXC1, GLUL, C1QA, ACTC1, INHBB, PGGHG, PMEPA1, PGAM1,
S100A2, ZBTB16, PLEKHA4, AGT, PRB1, AQP5, TMED1, NPTN, BICC1, SCRG1, PLEC, MGP, KRT6B, OSBPL10, TMEM47, KRT16, STUB1, MIA, PCNA, ARHGAP17, KIF13B, MXRA5, TMX4, KLHL21, GCHFR,
CD79B, CCL8, PXDN, COL6A2, NACC2, KRT17, SEMA3C, RPS4Y1, HIGD1A, TFEB, KRT10, CLTB, LIF, SORBS1, LAP3, C1S, GMFB, TOR1AIP1, ISLR, IGFBP5, PRDM2, RARRES2, CCND2, B4GALT1, TUBA4A,
PDLIM4, KRT5, PLTP, CNN1, MXRA8, GPX1, INPP4B, EPS8L2, CTSG, C1R, TCL1A, SLC19A2, FZD4, PEG3, PCDH9, FABP7, WTAP, MEF2C, VWA1, BMP4, DBN1, SEMA3A, SPRR1B, ELF1

Down-regulated or lower (241):
ABCC1, ABCG1, ABLIM1, ACKR3, ACSM3, ADAT1, AGA, AKR1C3, ALDH5A1, ANO10, ANO3, ASAP2, ATP2B1, ATP5MC2, ATP6V1D, ATP8A1, B4GALT4, BCAS1, BCL2A1, BEX1, BEX3, BTG2, CA4, CACNA2D2, CARD10,
CASP3, CASP8, CD52, CD55, CDH5, CDS1, CEP68, CIT, CLCA1, CLDN3, CLIC5, COL4A3, COPA, COQ8A, CPM, CREM, CRK, CXADR, CXCL2, CXCL3, CXCL5, CYP39A1, CYP4B1, DAPK1, DDAH1,
DENND4C, DHX40, DNAJA3, DOP1B, DUSP5, EMP2, EPB41L4B, EPCAM, ERAP2, ERG, EXPH5, F2R, FAM169A, FBP1, FBXO11, FKBP14, FOXE1, FRY, FXYD3, FZD5, GABARAPL2, GALNT12, GALNT6, GALNT7, GDF15,
GIPC2, GLTP, GNAQ, GNPTAB, GOLM1, GSAP, HBB, HELLS, HEY1, HIP1, HMG20B, HOPX, HPCAL1, HSPA2, HTATIP2, ID1, IER2, IER5, IFI27, IFIH1, IFT57, IGFBP2, IL1R2, ISG15, ITGB1BP1,
ITSN2, JADE3, KCNJ15, KDM3A, KIF23, KIF5B, KLHL23, KRT20, L1TD1, LAMP3, LEFTY1, LLGL2, LPCAT1, LPL, LRRC37A3, LY75, LYZ, MAGEB2, MAL, MECOM, MGLL, MICAL2, MID1, MMP19, MSH2,
MTPAP, MX1, MYBL1, MYCL, MYCN, MYLIP, NAV2, NDUFA7, NEBL, NETO2, NFATC3, NIP7, NOTCH1, NOTCH2NLA, NPIPB3, NPR3, NUBPL, OPN3, P2RX4, PAPSS2, PBK, PCK1, PCSK6, PCYOX1, PDCD4,
PELI1, PHIP, PIGA, PIR, PLA1A, PLA2G7, PLAC8, PLEKHM1, PLIN2, POLR2I, PPM1H, PPP1R9A, PRKCQ, PROM1, PRPSAP2, PRR11, PSIP1, PTGER4, QPCT, RAB11FIP1, RASA4, RASGRP1, REL, REPS1, RETREG1,
RFTN1, RGCC, RMND1, RMND5A, RRAS2, SCAF4, SCGB2A1, SEC62, SERINC5, SERTAD2, SFTPA2, SFTPB, SH3YL1, SHROOM2, SI, SLC16A6, SLC1A1, SLC26A2, SLC3A1, SNAP25, SPATS2, SRGN, ST3GAL5, STAG2, STK10,
STXBP6, SYCP2, SYT1, TARBP1, TCEAL9, TCF7, TCIM, TFF3, TIE1, TKTL1, TM9SF3, TMPRSS3, TMSB15A, TOM1L1, TPD52, TRIM16, TSPAN12, TSPAN13, TSPAN7, TUFT1, UBA1, UBXN7, USP18, VDAC1, VNN1,
VPS13A, WNT5A, YME1L1, ZBTB10, ZDHHC11, ZKSCAN1, ZNF160, ZNF32, ZNF394, ZNF430, ZNF44, ZNF551, ZNF586, ZNF587, ZNF652, ZNF721

Gene list: Mandelic-Acid
